Gene list: Anethole trithione_A-172
Species: Homo sapiens
Database: Harmonizome dataset Tahoe Therapeutics Tahoe 100M Perturbation Atlas
Description: Anethole trithione perturbation in A-172 cell line (Tahoe Therapeutics)
Set type: drug perturbation
Association: gene-drug perturbation associations by differential expression of gene following drug perturbation
Measurement: gene expression by RNA-seq

Increased expression (100):
TMSB10, HSPA5, MYH9, AKAP12, KCNMA1, MDM2, SPTBN1, HSP90B1, PLEC, LMNA, PALM2AKAP2, MT2A, TRIO, HDAC9, APP, CALR, AHNAK, DST, PTMA, PLAT, IGFN1, SQSTM1, HNRNPH1, ARHGEF10, CD44,
SEPTIN9, HNRNPA2B1, SPTAN1, NUCKS1, TMSB4X, SFTPA2, NAV2, ABL2, TLE4, FBXL7, OGA, HIVEP2, NAP1L1, HSP90AB1, COL3A1, GAPDH, FNDC3B, HLA-B, AHNAK2, LOXL2, PPP1R15A, TPT1, RRBP1, CALM2, HDLBP,
FSTL1, FLNA, CAVIN1, ANKRD11, STAT1, IQGAP1, TNIP1, PRRC2C, PRSS23, MSN, PRELID2, VCL, ALCAM, JMJD1C, CANX, MT1X, CTNNA1, IGF2R, YWHAE, TM4SF1, EIF4A1, SMG1, DYNC1H1, DDX5, YWHAZ,
FMNL2, ZFAND3, EEF2, RAB1A, PPP6R3, FNIP1, DIP2C, MAP4K4, MPRIP, HNRNPU, RASAL2, PIEZO1, RALY, EIF3A, MB21D2, EXT1, HERC4, ACTN1, PABPC1, KDM4B, GLIS3, SRRM2, FBN1, SUPT6H, CSNK1A1

Decreased expression (100):
IGFBP3 SPARC ABI3BP FN1 POTEF PODXL DLG1 SERPINE1 ADAMTS6 SEMA5A SUCNR1 KCNQ5 SLC39A11 CACNA2D3 DCLK2 MYADM FTH1 ZFP36L1 COL5A1 COL8A1 NAV1 TIMP2 RUNX1 FOSL1 TPM4
SLC38A1 CDH13 PDIA3 TPM1 EGFR MRPS6 PKM IL1RAPL1 LOX FLT1 BHLHE40 DIRAS3 PHLDA1 TAGLN2 SLC5A3 ANXA2 PLXNA2 DDX60 ITGA5 THBS2 MSI2 SP3 CCND1 CDC42EP3 SAMD9
DEPP1 KLF7 MAP1B LRRC17 RSAD2 SLC7A5 ABCA1 CENPF MYOF DKK1 L1CAM TNS3 SCD VDAC1 GPRC5A SIPA1L3 TFPI KRT81 TAPBP SPDL1 DGKG PXDN HSPB1 INSIG2 CSRP1
LAMA5 PFN1 PPDPF LDHA LNPK SYTL3 LGALS3BP TEAD1 CNOT2 UBE2R2 SORBS2 TOX CCN2 PRICKLE2 ARPC5 TSPAN9 CYB5R3 NOTCH2 DSTN UBA6 ANTXR1 ZNF292 BCKDHB ZC3HAV1 AKT3
